# NRAS

Organism: Homo sapiens
Source: Harmonizome dataset CM4AI KOLF21J CRISPRi Gene Perturbation Atlas
Set type: gene perturbation
Association: gene-gene perturbation associations by differential expression of gene A following perturbation of gene B
Measurement: gene expression by RNA-seq

neuroblastoma RAS viral (v-ras) oncogene homolog. This is an N-ras oncogene encoding a membrane protein that shuttles between the Golgi apparatus and the plasma membrane. This shuttling is regulated through palmitoylation and depalmitoylation by the ZDHHC9-GOLGA7 complex. The encoded protein, which has intrinsic GTPase activity, is activated by a guanine nucleotide-exchange factor and inactivated by a GTPase activating protein. Mutations in this gene have been associated with somatic rectal cancer, follicular thyroid cancer, autoimmune lymphoproliferative syndrome, Noonan syndrome, and juvenile myelomonocytic leukemia. [provided by RefSeq, Jun 2011] (NCBI Entrez Gene Database, 4893)

Increased expression (230):
AMIGO1, MUC20, TPPP2, SLC26A4, CYP3A4, CACNG1, FITM1, RHOJ, SUN3, HKDC1, RFPL2, ZFP57, COX7A1, ADGRD1, CAPS, CSP2, SERPINB2, DEPP1, STRC, ITGAL, TSHZ1, MEIG1, TRIM77, PCDH8, SFXN3,
SSMEM1, LIM2, SLC25A45, SSTR1, ZNF208, HEATR9, SPAM1, ZEB2, PRB4, TMEM217, MILR1, GPR151, CD163, RFPL3, TBX10, BHMT2, OXT, CRYGB, HBM, MAS1, KIAA1755, COL15A1, TCP11, C8orf74, LCN15,
RNASE6, TWIST1, CTAG2, BSX, SPDEF, MPL, GPR52, SPMIP1, SMLR1, IQCF3, SRPK3, KCND3, CSAG1, CCDC42, LRRC73, PGA3, ATP2B2, ASB11, MT3, LHFPL7, ARMH2, CFAP107, NFILZ, ODAPH, TCIM,
FYB1, VSIR, SQOR, TLR8, PTP4A1, SYCP1, SYCP2, FAM90A26, RNF17, SLFN11, MYBPHL, CARD16, CHRND, ZNF492, CES1, RGS9BP, FCER2, CKM, GOLGA6L4, MAL, DAO, IFIT2, NKX2-6, RAB44, ELAVL4,
MS4A4E, AKNAD1, NACA2, PCDHGB4, ERICH4, MORC1, SERPIND1, LRRK2, SAMD5, SLC38A3, SCNN1D, NANOGNB, ZMYND10, BARHL2, SIGLEC11, TXNIP, EVPLL, EXTL1, SIGIRR, ERICH6B, CAMK2B, LCN1, CYP2A6, BTNL9, CLEC4F,
POU2AF1, KCNS2, COX6A2, C22orf42, TRADD, SYNE3, PDCD1, SYNGR4, THEM5, CSF1R, BTNL3, TEX36, IFNE, SPNS3, KCNK15, SLC28A1, GPRC5D, IL37, OR13G1, DEFB136, SERPINB3, CD34, PPP1R27, NXF3, SLC8A3,
C5AR2, SLITRK1, FUT6, CD28, QRFP, NCR3, PRR15L, GCM1, MYH7B, GLT6D1, PTGIS, TMPRSS11D, UPP2, PPP2R2B, PRKCH, AASDHPPT, HP1BP3, ATP6V1A, SDHD, CACNA1B, RP1L1, MSRB1, PIK3R4, NXNL2, TBPL1,
DVL3, GNG7, MRPL50, FXYD3, NPR2, ZBTB1, FRRS1L, NUCB2, CREB3L1, DZIP1, RPS28, DNAJC21, CDK1, ARHGEF18, RORA, ZNF749, SMIM1, WDTC1, RPL4, TRUB2, POLR1H, ENTPD4, SRSF12, CATSPERB, KRAS,
EPHA3, ZPBP, TMCO1, TENT5C, SHROOM3, PRSS36, CCDC62, GRIN2C, APOBEC3G, APOE, FAM162A, FXR2, DHRS3, CSPG5, SUPT6H, ATP10D, C11orf42, NR1D1, PCSK9, PIN4, ZNF444, GOLT1A, ATP5MF, TMEM87B, P4HA2,
CCDC186, DNAL1, TERF2IP, COMMD6, VCF1

Decreased expression (113):
BAIAP2L2, AKAP3, CHRNA9, WDR93, CR1, ZNF688, GBA3, LRRC37A2, SLC16A14, MDM2, GCNT7, ABCA13, MRPL53, NKPD1, WNT3A, RSAD2, ADAMTSL2, ALAS2, NELL1, LY6G5C, TMEM86A, STK31, IRX4, FOSB, GALR3,
BTN1A1, GCOM1, CDHR4, SLC2A9, OR56A3, GPR22, MYOT, LTF, TMEM272, TIMD4, NIPAL4, GOLGA6D, NPM2, ITGAM, ESS2, CDKN1C, CNGB3, TMEM123, HDDC2, TTLL12, CDC42EP1, HRC, NAB1, LYRM7, HIRA,
MEI4, CAV3, UHMK1, RUNDC3A, ADGRV1, INSR, MTHFS, VASH1, HABP4, ZNF491, LAMA4, LAG3, HRH3, RHNO1, MAD2L2, OPA1, PHF14, THAP5, HNRNPDL, AHI1, VPS41, COTL1, CASP8AP2, CDIN1, FAT3,
OMA1, WIPF3, PANK2, CAMSAP2, DLAT, ACO1, CCDC150, FKBP14, CPSF7, KLHDC4, PPP1R13L, ZKSCAN3, STXBP3, ACTR3C, LDHAL6A, NRIP2, XK, HDAC8, SCUBE2, AXL, TGFBR2, FLT1, SHC3, CSNK1G1, SLC2A1,
CPSF1, ORC5, R3HCC1, CHEK2, ANKRD49, CILP2, ZNF365, OSCP1, ANKRD37, NPY, SMAP1, MX1, LIAT1
